Organism: Homo sapiens
Source: Enrichr library LINCS L1000 Chem Pert Consensus Sigs
Set type: genes differentially expressed after treatment with a drug or compound
Resource: https://maayanlab.cloud/sigcom-lincs/#/Download

Up-regulated or higher (246):
VCL, MAFF, PTGER4, SEC14L1, GPRC5A, POSTN, GALC, PGAP3, CAMK2N1, CDKN2C, PLA2G15, FAM107A, CFH, CHST1, LIMCH1, C9, EFHD1, TENT5C, KCNMB1, SPRY2, ICAM1, ATF3, PUF60, SYBU, C1QA,
GMDS, HABP2, MAOB, PROM1, ANPEP, ARHGAP32, COX15, RELN, CCL8, CCRL2, CXCL8, STK39, ASPH, DNMT1, MT1X, CCL13, TRRAP, SPRED2, SLC35A2, NPRL2, GREM1, FBP1, ANO1, CA8, TIMM17B,
NAV2, MKI67, FBLN1, IL17RB, WFDC1, LGMN, ABCG2, GALNT12, SWAP70, ADAMDEC1, ERLIN1, SIVA1, METRN, ACOX2, RARRES1, P2RX5, CRISP3, SELENOW, EMP1, RAMP1, DHDDS, SLC4A4, CSRP2, CD44, EIF4G1,
CA2, MMP12, SLC25A5, HSP90AA1, CNN1, GAS6, C5, TASP1, SDC4, SLC29A1, CYBA, PLPP2, RCAN1, DMD, PPFIBP2, KCNN4, SAP30, OLFM4, MT2A, TFRC, DLD, ZCCHC2, MAN1A1, SMARCA2, ADH1C,
MUC5B, CSTF2T, OAT, TRIM2, SAMD4A, HSD17B2, C3, MT1E, PTGDS, SCRG1, ATP2A3, RAB20, CTNNB1, FTH1, SLC1A1, FABP1, HMGA1, TFPI2, ARL6IP1, NRCAM, SRPX, CCL18, GC, FGL1, ST18,
NRP2, PLEKHA5, CADPS2, C4BPA, DAB2, SLC37A4, CXCL1, SLC26A3, C1QB, SLC12A2, PAPSS2, POLE3, MREG, STS, RGS13, ADH1A, FGFR2, CHI3L1, MYH11, TLE1, MRPS2, MS4A4A, CHCHD7, ITGAE, SMURF2,
MTUS1, JMJD6, PIP, AZGP1, COL14A1, TNFRSF17, PLLP, ARNT2, TES, KMO, ADM, SCG2, TFPI, BCL2, DKK1, ADGRF5, GPNMB, LGALS4, PLK1, TNPO1, CAV1, PLCB3, CLDN7, CCNB1, MGLL,
TFF3, ABL1, ABCA1, LTF, DDT, TMEM164, TMT1A, APOLD1, PDE4DIP, RBM47, ABCF1, GGA1, RRAGD, EIF2S3, TEX10, HACD3, COL21A1, PLEK, ALDH1A1, ACTG2, PDE8B, ADH1B, NACC2, DDAH1, CYP2C8,
DLC1, MAPK13, MPC1, TTR, MT1H, MYBL1, SORBS2, MYB, INSM1, HSPH1, SPTBN1, FCGBP, KRT19, PALLD, CUTC, HHEX, ATF5, TNS3, LYN, TGM2, MAP4K4, FIS1, MCAM, PMP22, DNAJB4,
MT1G, SAP18, CXCL9, A2M, LIPG, DMBT1, TOX, SYNM, PRPS1, WEE1, ABCA2, ALDH9A1, AHSA1, HNRNPL, ABCB1, PEG10, RCAN2, GSR, PSMD10, RASGRP3, EPCAM

Down-regulated or lower (244):
IVL, TNFAIP6, KLK10, HBD, SERPINB2, HSP90B1, SEMA6A, IFI35, NSG1, DUOX2, ARG2, AHNAK2, SYT1, ANXA6, NFATC3, LMO4, MAFB, RCBTB2, KRCC1, DAXX, CEMIP, HOXC6, KDM5D, BCAT1, TAGLN,
LBH, PGLS, STAR, APPL2, F2RL1, IFI16, ZNF430, BRD4, PCP4, PLBD1, CXCL14, TMEM45A, KLK7, AMACR, NEFH, AKR1C3, SCEL, FCER1A, SPRR1B, IL13RA2, RPA3, CYP17A1, CDC42, INAVA, USP9Y,
RPL36, UBE3C, SIRT3, ZSCAN31, DSC3, SC5D, SELENOP, PTGES, IMPA2, MCUB, GLO1, TRIM22, THEMIS2, TNFRSF21, PARP2, MYL12B, GALNT11, CYP1B1, CCKBR, ANXA1, RAC1, ASNS, PIN1, SKAP2, SELL,
HMOX1, PAK1, SERPINB4, PIP4K2B, PRKCZ, COL10A1, PHACTR2, LRRN3, ZBTB38, TCF4, LAPTM4B, IRX5, RNASE2, KLK5, CSGALNACT1, MICAL2, PADI4, TGM1, GBP2, CST3, NTS, LRRC15, FLG, SLC35B1, RESF1,
RBP1, C1QTNF3, LRRC17, SUN1, ARPC3, BTG2, GSTA4, ACTB, PCYOX1L, PTX3, QPCT, FADS2, WT1, SERPINB3, DEAF1, NFKB2, IFT57, PRAME, LRRC8D, CD99, LTB, ADGRL2, FLRT2, ARMCX2, LOX,
SPATA20, VIM, DSG1, MYCL, POMZP3, CD36, SFRP4, STK38, TXNDC9, NR1D2, HDDC2, IFITM2, ZNF91, CFB, EIF1AY, WWTR1, ELOVL4, GLI2, TSPAN6, LEF1, AUTS2, KLK6, SRPX2, IFNGR1, CHFR,
VCAN, GTF2IRD1, SST, IL1A, CCL5, PPL, BEX3, CASP4, ZNF43, ERAP2, DPP4, KIT, KRT6A, GRN, TOM1L1, ITGB7, ENC1, ID4, ZNF426, ARHGEF3, CHRNA1, PDGFC, TNF, HOXB2, NNMT,
CD55, TNNT1, EPS8L1, YAP1, CDC25B, AK5, S100A12, VASH2, TM7SF2, EREG, KLK8, PROCR, MAN2B1, ZNF140, WLS, PLXNC1, RIPOR2, PI3, MKNK2, FSTL1, COL5A2, MX2, HOPX, NUPR1, LYPD1,
CHL1, PGGHG, DACH1, YBX3, DSC1, TM4SF1, DKK3, LY6D, SLC16A4, SPRR1A, CSNK2B, NOX4, FBXL5, FLRT3, RNF11, LY6G6C, IL32, IFITM3, DPYSL3, LAMP5, MSLN, F2R, RASL11B, CPB1, COMP,
CCNB1IP1, VPS28, SPRR2B, RASGRP1, LGALS8, RPS4Y1, IFITM1, TAF10, CARHSP1, RNASET2, ID1, ZNF652, IRF7, ADAM28, TGFBI, KRT16, JPT1, BTG1, HEBP2

Set: SA-433965
